Organism: Homo sapiens
Source: Harmonizome dataset Tahoe Therapeutics Tahoe 100M Perturbation Atlas
Set type: drug perturbation
Association: gene-drug perturbation associations by differential expression of gene following drug perturbation
Measurement: gene expression by RNA-seq

Increased expression (100):
- SOD2 (superoxide dismutase 2)
- DCBLD2 (discoidin, CUB and LCCL domain containing 2)
- FN1 (fibronectin 1)
- MYH9 (myosin heavy chain 9)
- FRMD4A (FERM domain containing 4A)
- COL6A3 (collagen type VI alpha 3 chain)
- NAMPT (nicotinamide phosphoribosyltransferase)
- FNDC3B (fibronectin type III domain containing 3B)
- DST (dystonin)
- EDIL3 (EGF like and discoidin domains 3)
- VCAN (versican)
- USP9X (ubiquitin specific peptidase 9 X-linked)
- SMAD3 (SMAD family member 3)
- ELL2 (elongation factor for RNA polymerase II 2)
- VMP1 (vacuole membrane protein 1)
- BICC1 (BicC family RNA binding protein 1)
- ITGB1 (integrin subunit beta 1)
- PHLDB2 (pleckstrin homology like domain family B member 2)
- EXT1 (exostosin glycosyltransferase 1)
- PDE10A (phosphodiesterase 10A)
- STAT1 (signal transducer and activator of transcription 1)
- HIF1A (hypoxia inducible factor 1 subunit alpha)
- MSN (moesin)
- SPTBN1 (spectrin beta, non-erythrocytic 1)
- UBA6 (ubiquitin like modifier activating enzyme 6)
- HUWE1 (HECT, UBA and WWE domain containing E3 ubiquitin protein ligase 1)
- ARRDC3 (arrestin domain containing 3)
- AFDN (afadin, adherens junction formation factor)
- CENPF (centromere protein F)
- TENT5A (terminal nucleotidyltransferase 5A)
- EIF4G2 (eukaryotic translation initiation factor 4 gamma 2)
- ATP13A3 (ATPase 13A3)
- IQCJ-SCHIP1 (IQCJ-SCHIP1 readthrough)
- THBS1 (thrombospondin 1)
- GLIS3 (GLIS family zinc finger 3)
- NAV2 (neuron navigator 2)
- ANLN (anillin, actin binding protein)
- RTN4 (reticulon 4)
- RIGI (RNA sensor RIG-I)
- TOP2A (DNA topoisomerase II alpha)
- TNIP1 (TNFAIP3 interacting protein 1)
- SBF2 (SET binding factor 2)
- AHR (aryl hydrocarbon receptor)
- KYNU (kynureninase)
- PARP14 (poly(ADP-ribose) polymerase family member 14)
- PRKDC (protein kinase, DNA-activated, catalytic subunit)
- IL1RAPL1 (interleukin 1 receptor accessory protein like 1)
- IFIT2 (interferon induced protein with tetratricopeptide repeats 2)
- KLF12 (KLF transcription factor 12)
- YWHAQ (tyrosine 3-monooxygenase/tryptophan 5-monooxygenase activation protein theta)
- KDM6A (lysine demethylase 6A)
- BCLAF1 (BCL2 associated transcription factor 1)
- BTAF1 (B-TFIID TATA-box binding protein associated factor 1)
- PTPRK (protein tyrosine phosphatase receptor type K)
- TBC1D5 (TBC1 domain family member 5)
- CADM1 (cell adhesion molecule 1)
- MX1 (MX dynamin like GTPase 1)
- RUNX2 (RUNX family transcription factor 2)
- PTPN12 (protein tyrosine phosphatase non-receptor type 12)
- HELZ (helicase with zinc finger)
- CKAP5 (cytoskeleton associated protein 5)
- ANO6 (anoctamin 6)
- MYOF (myoferlin)
- DENND5A (DENN domain containing 5A)
- AKT3 (AKT serine/threonine kinase 3)
- NFKBIZ (NFKB inhibitor zeta)
- SPAG9 (sperm associated antigen 9)
- EEF1A1 (eukaryotic translation elongation factor 1 alpha 1)
- ANXA5 (annexin A5)
- LAMP2 (lysosome associated membrane protein 2)
- ZNF608 (zinc finger protein 608)
- ABCA1 (ATP binding cassette subfamily A member 1)
- DDX60L (DExD/H-box 60 like)
- OGA (O-GlcNAcase)
- RAD51B (RAD51 paralog B)
- BLTP1 (bridge-like lipid transfer protein family member 1)
- TAF1 (TATA-box binding protein associated factor 1)
- USP47 (ubiquitin specific peptidase 47)
- NUP153 (nucleoporin 153)
- ZBTB20 (zinc finger and BTB domain containing 20)
- EIF4B (eukaryotic translation initiation factor 4B)
- ITGA2 (integrin subunit alpha 2)
- PTBP3 (polypyrimidine tract binding protein 3)
- WDR26 (WD repeat domain 26)
- TFPI (tissue factor pathway inhibitor)
- SCAF8 (SR-related CTD associated factor 8)
- BIRC3 (baculoviral IAP repeat containing 3)
- XPO1 (exportin 1)
- LPP (LIM domain containing preferred translocation partner in lipoma)
- ZFC3H1 (zinc finger C3H1-type containing)
- TNS3 (tensin 3)
- LRRC7 (leucine rich repeat containing 7)
- CD46 (CD46 molecule)
- MICAL2 (microtubule associated monooxygenase, calponin and LIM domain containing 2)
- DNAJC13 (DnaJ heat shock protein family (Hsp40) member C13)
- KLF7 (KLF transcription factor 7)
- PSD3 (pleckstrin and Sec7 domain containing 3)
- CEP95 (centrosomal protein 95)
- RIPK1 (receptor interacting serine/threonine kinase 1)
- CACNA2D1 (calcium voltage-gated channel auxiliary subunit alpha2delta 1)

Decreased expression (100):
- VIM (vimentin)
- GAPDH (glyceraldehyde-3-phosphate dehydrogenase)
- HLA-B (major histocompatibility complex, class I, B)
- FTL (ferritin light chain)
- TMSB10 (thymosin beta 10)
- TPT1 (tumor protein, translationally-controlled 1)
- MT2A (metallothionein 2A)
- IER3 (immediate early response 3)
- RPS6 (ribosomal protein S6)
- RPS8 (ribosomal protein S8)
- PTMA (prothymosin alpha)
- RPL23 (ribosomal protein L23)
- B2M (beta-2-microglobulin)
- RPLP2 (ribosomal protein lateral stalk subunit P2)
- RPS12 (ribosomal protein S12)
- RPL35A (ribosomal protein L35a)
- RPL37A (ribosomal protein L37a)
- RPLP1 (ribosomal protein lateral stalk subunit P1)
- RPS3 (ribosomal protein S3)
- MARCKS (myristoylated alanine rich protein kinase C substrate)
- HLA-A (major histocompatibility complex, class I, A)
- NDRG1 (N-myc downstream regulated 1)
- HSP90B1 (heat shock protein 90 beta family member 1)
- RPS24 (ribosomal protein S24)
- ADM (adrenomedullin)
- RPL36A (ribosomal protein L36a)
- RPS19 (ribosomal protein S19)
- RPS23 (ribosomal protein S23)
- EIF1 (eukaryotic translation initiation factor 1)
- RPL9 (ribosomal protein L9)
- SPARC (secreted protein acidic and cysteine rich)
- RPS13 (ribosomal protein S13)
- RPL19 (ribosomal protein L19)
- RPL12 (ribosomal protein L12)
- RPL11 (ribosomal protein L11)
- RPL31 (ribosomal protein L31)
- AKAP12 (A-kinase anchoring protein 12)
- RPL36 (ribosomal protein L36)
- IFITM3 (interferon induced transmembrane protein 3)
- ACTG1 (actin gamma 1)
- RPL26 (ribosomal protein L26)
- RPS27A (ribosomal protein S27a)
- RPS4X (ribosomal protein S4 X-linked)
- RPL7A (ribosomal protein L7a)
- NAP1L1 (nucleosome assembly protein 1 like 1)
- ENO1 (enolase 1)
- RPL5 (ribosomal protein L5)
- RPS29 (ribosomal protein S29)
- RPS25 (ribosomal protein S25)
- RACK1 (receptor for activated C kinase 1)
- RPS10 (ribosomal protein S10)
- HSPA5 (heat shock protein family A (Hsp70) member 5)
- WSB1 (WD repeat and SOCS box containing 1)
- CALR (calreticulin)
- RPL37 (ribosomal protein L37)
- IGFBP3 (insulin like growth factor binding protein 3)
- RPLP0 (ribosomal protein lateral stalk subunit P0)
- RPL28 (ribosomal protein L28)
- GNAS (GNAS complex locus)
- RPL32 (ribosomal protein L32)
- S100A9 (S100 calcium binding protein A9)
- RPS16 (ribosomal protein S16)
- RPL34 (ribosomal protein L34)
- RPS14 (ribosomal protein S14)
- LDHA (lactate dehydrogenase A)
- RPS21 (ribosomal protein S21)
- RPL38 (ribosomal protein L38)
- RAB7A (RAB7A, member RAS oncogene family)
- ENO2 (enolase 2)
- RPS27 (ribosomal protein S27)
- BASP1 (brain abundant membrane attached signal protein 1)
- RPL27A (ribosomal protein L27a)
- RPL35 (ribosomal protein L35)
- UGCG (UDP-glucose ceramide glucosyltransferase)
- GOLGA4 (golgin A4)
- SQSTM1 (sequestosome 1)
- CTSD (cathepsin D)
- RPL15 (ribosomal protein L15)
- HLA-E (major histocompatibility complex, class I, E)
- KCNMA1 (potassium calcium-activated channel subfamily M alpha 1)
- SFTPA2 (surfactant protein A2)
- RPL8 (ribosomal protein L8)
- RPS17 (ribosomal protein S17)
- EEF2 (eukaryotic translation elongation factor 2)
- P4HB (prolyl 4-hydroxylase subunit beta)
- BTG1 (BTG anti-proliferation factor 1)
- SLC38A1 (solute carrier family 38 member 1)
- RPS15 (ribosomal protein S15)
- HMGA1 (high mobility group AT-hook 1)
- RPL10A (ribosomal protein L10a)
- RPL7 (ribosomal protein L7)
- VDAC1 (voltage dependent anion channel 1)
- LRRFIP1 (LRR binding FLII interacting protein 1)
- ZMYND8 (zinc finger MYND-type containing 8)
- RPS5 (ribosomal protein S5)
- ZFP36L1 (ZFP36 like 1 zinc finger CCCH-type)
- PKM (pyruvate kinase M1/2)
- CD63 (CD63 molecule)
- RPS11 (ribosomal protein S11)
- RPL27 (ribosomal protein L27)

Set: Silodosin_SNU-423
Silodosin perturbation in SNU-423 cell line (Tahoe Therapeutics)
